GSE62843,GSE64370 0 V 1 FURAN MOUSE
Mus musculus, Enrichr library RummaGEO DrugPerturbations 2025

Study: GSE62843, GSE64370
Set type: genes differentially expressed after treatment with a drug or compound
Resource: https://rummageo.com/

Up-regulated or higher (478):
Uba5, Brix1, Kpna1, Pggt1b, Dync1li1, Nf1, Tceal8, Tra2b, Trp53inp1, Vdac3, Ranbp1, Lins1, Vcpkmt, Taok1, Mdm2, Rbbp6, Smg5, Larp1, Nars1, Nipbl, Rad23b, Lrrc58, Phlda3, Mapk1ip1l, Taf2,
Timp1, Nme9, Rrp12, Map3k7, Myl7, Cacul1, Dhx33, Ints3, Copg1, Noc4l, Rock2, Slc41a2, Ralgapb, Ddias, Mbnl1, Hmgxb3, Stat6, Pnp, Rcan1, Bmper, Rlim, Uso1, Ppp4r1, Htatip2, Ykt6,
Atad2b, Tnfaip1, Acsl4, Mapre1, Fbxo45, Zbtb20, Sowahb, Edem3, Atp5if1, Epc1, Lacc1, Cers2, Ccar1, Atf4, Ric8b, Eif3l, Mbnl2, Gars1, Ccdc120, Pgd, Rbbp7, Tmem184c, Usp7, Mast4, Psmd13,
Apc, Skil, Plat, Pnpo, Ppia, Arcn1, Samd4, Snx27, Eif3b, Selenof, Psmc2, Txn1, Net1, Sec16b, Tmem138, ADH1C, Abcf2, Wwp2, Dynll1, Pnpla6, Aoc2, Pds5b, Ube2n, Csnk1a1, Commd3,
Itfg1, Hsp90ab1, Heatr1, Aaas, Desi2, Slc35d1, Dhx9, Serp1, Ripk1, Rad18, Tmem170b, Ubl4a, Chd1, Tmem41b, Arih2, Tmem167, Fat1, Nufip2, Memo1, Lrrc59, Set, Trak2, Anp32e, Brd2, Lrtm3,
Capn7, Nudt4, Crkl, Utp6, Metap2, Bmpr1a, Ssr1, Otud7b, Prdx3, Chchd4, Rbx1, Tlk1, Hnrnpab, Zfp750, Mtmr3, Utp25, Rsph6a, Map2k4, Crebbp, Hivep1, Rfx7, Pik3r3, Nek6, Gfpt1, Rps27l,
Upf2, Kmt2e, Prmt6, Dusp16, Wasl, Dhx29, Rprd2, Aldh1b1, Rrs1, Jade3, Gnai3, Xpo1, Ptp4a2, Map4k5, Thoc1, Sfxn1, Ephx1, Ggct, Pafah1b2, Exoc4, Ufc1, Gusb, Rpf2, Api5, Flvcr1,
Hspa4, Plpp2, Atp13a3, Acox2, Ywhah, Eif5b, Parl, Gdap2, Dcaf5, Lcor, Rnd3, Abcc4, Map3k20, Nrg1, Setd7, Usp34, Tstd2, Ikbkg, Pds5a, Rfk, Itih5, Trim25, Ncbp1, Sorbs2, Psme3,
Hspa4l, Cbr1, Tpm1, Wnk1, Ppp2r5e, Eif4g2, Chka, Ttpal, Gtf3c6, Slc5a8, Tsku, Txnrd1, Polk, Ankib1, Fst, EIF2S3, Ankrd40, Fndc3b, Urb2, Fem1b, Tmx2, Dusp6, Mex3c, Btg2, Emc4,
Mark3, Klhdc10, Mdn1, Trappc13, Tuba1c, Trappc3, Hnrnpul2, Cnot6, Vcpip1, Acmsd, Myl6, Prune1, Stt3a, Ears2, Pef1, Tuft1, Gnat2, Rnmt, Prmt7, Hsph1, H3-3B, Mybbp1a, G3bp1, Osbp, Cdk17,
Tbpl1, Fosl2, Dyrk1a, Pus7, Ubr5, Timm29, Gtse1, Esco1, Rock1, Got2, Ppp2r2a, Lias, Tfe3, Spred1, Rapgef2, Arpc2, Ubfd1, Ywhaz, Senp2, Senp6, Nup153, Cers6, Utp20, Pdzd4, Slc39a6,
Tbc1d8b, Clint1, Ccsap, Slc35c1, Galnt7, Stk4, Fam53c, Pno1, Ubox5, Kctd5, Noc3l, Col5a3, Glud1, Slc5a3, Ctcf, Cct5, Chordc1, Septin11, Prkca, Dnaja2, Ipo7, Cltc, Zfr, Shc1, Fbxo42,
Nqo1, Zfp746, Ints13, Ubxn2a, Kmo, Atxn10, Rars1, Bzw1, Polr2a, Sdad1, Morf4l2, Raf1, Adh4, Abce1, P4ha1, Sf3b3, Polr1e, Acbd3, Dap, Vapa, Arl6, Fam81a, Dusp8, Prkab2, Rest,
Ccng1, Pgam1, Metap1, Mis12, G3bp2, Gatad2b, Ppp4r3a, Msl2, Ddx21, Rexo2, Dnajc5, Med13, Tubb4b, Sesn2, Btg1, Brk1, Btg3, Bcl10, Pdss1, Ahcyl2, Sptbn1, Dld, Mphosph10, Dus2, Aebp2,
Hnf4a, Cdca3, Hspa8, Tnfrsf12a, Srpk1, Ascc3, Orc4, Ep300, Gm2a, Trappc8, Trip12, Hnrnpc, Pmepa1, Ube2f, Abhd5, Ercc3, Fyttd1, Mrps18b, Wdr70, Etnk1, Ccser2, Zfp664, Ddx1, Dpy30, Cep170,
Isyna1, Mtmr2, Hsp90aa1, Tlk2, Calu, Srxn1, Ubap1, Ostn, Atf3, Rpl4, Mrpl50, Ubqln1, Picalm, Pafah1b1, Tubb2a, Bysl, Arf1, Nckap1, Atg12, Supt6, Mocs1, Idua, Tcp1, Gclc, Exoc5,
Nsun2, Wdr1, Cdnf, Eda2r, Klhl11, Eif5, Cul3, Cep350, Arf4, Atp2c1, Sbno1, Iars1, Lpp, Eps15, Mapkapk2, Nab2, Tbrg1, Rybp, Pqbp1, Akr1a1, Krt18, Slc35b1, Plk4, Nmd3, Hmgn1,
Palld, Tcf20, Elf5, Ap1g1, Btaf1, Eif4e, Frs2, Dck, Cdkl3, Cand1, Jun, Hells, Sec22b, Cdkn1a, Ugdh, Dusp4, Mmgt1, Ark2n, Eml4, Icam1, Dnm1l, Glyr1, Plxna1, Clic4, Dad1,
Spcs2, Gsk3b, Ccdc186, Aox1, Kpnb1, Gspt1, Zmat3, Mga, Tnpo3, Agps, Aen, Ppp4r2, Rbp1, Dhx15, Fbxo28, Kdm2a, Ncoa1, Ppip5k2, Dcaf12, Gjb2, Smg7, Plekha1, Ube2k, Plk2, Kat7,
Cdc42, Ahctf1, Nucleolin

Down-regulated or lower (283):
Cebpa, Ltbp4, Myorg, Abcc6, Ppp1r37, Syt3, Usp40, Mylk, Fasl, Leng8, Cnot12, Suox, Fbxo31, Clasp2, Frem2, Lbx2, Vamp5, Kifc2, Slco2b1, Ppp2r3a, Yeats2, Hdac11, Nlrp6, Lims2, Ly6g5b,
Aspdh, Sfxn5, Cd82, Aldh16a1, Bmf, Asgr2, Phyhd1, Fabp2, Dpm3, Scnn1a, Prr12, Faah, Flrt1, Afmid, Glul, Pan2, Letmd1, Men1, Fgfr3, Elmo3, Nrn1, Klf15, Serpinf1, Adam12, Nfix,
Ftcd, Psmd3, Echdc2, Dsg2, Tbc1d16, Slc12a7, Rad51b, Otof, Atosb, Pyroxd2, Tlr5, Atpsckmt, Arglu1, Luc7l2, D130043K22Rik, Dnase2b, Ssh2, Fah, Utrn, Tmem219, pc, Nfe2l1, C1rl, Slc29a1, H2ac19,
Dvl1, Mia3, Llgl2, Zscan2, Xylb, Olfml1, Pts, Siae, F7, Klhdc7a, Sncg, Bdh1, Sptbn2, Gpr17, Sdr9c7, Metap1d, Npepl1, Endog, Farp2, Bcas1, Haao, Fzd8, Kcnk10, Susd3, Dixdc1,
Arhgef37, Syne2, Vkorc1, Cchcr1, Serping1, Lzts3, Tarbp2, Tmem184a, Aadat, Cyp2e1, Hsd17b11, F12, Vps37a, Sema4g, Adam11, ZNF397, Ces4a, Cyp46a1, Dcaf8, Cd47, Rere, Coq10a, Lrp1, Cbln3, Dyrk1b,
Lipc, Abhd14b, Ephb4, Ldlrap1, Apoc4, Mroh1, Tk1, Rgs21, Tmem63b, N4bp2l1, Chek2, Dnajc22, Cfb, Phldb2, Plcb3, Stk4, Dpp4, Tbc1d2b, Hook3, Masp2, Bcl9, Pdk2, Hsd17b6, Mettl26, Plin3,
Cdhr5, Ddrgk1, Nkiras1, Ubqln2, Hsd17b8, Cant1, Mical3, Serinc5, Tug1, Gckr, Bco2, Tasor, Araf, Tbc1d9b, Itpr2, Tmem94, Os9, Map3k21, Ptprf, Shmt1, Ldhd, Adcy9, Agxt, Mon1a, Slc10a5,
Nherf2, Nup210, Ntng2, F10, Plpp6, Nrbp2, Gatd3a, Mettl27, Slc12a9, Lrit1, Ghrl, Fam193b, Fetub, Ddx17, Fcgrt, Zkscan17, Psmb8, Myh7b, Acy1, Kalrn, Zfp467, Bckdk, Ccdc157, Rsrp1, Ogt,
Nono, Chd3, Zfp579, Acacb, Rnf152, Proc, Frmpd4, Rpl3, Smad9, Ppp1r16a, Celf2, Atosa, Ipo8, Smg9, Plppr2, Slc22a23, Homez, Ccnl2, Fyco1, Ccdc32, Ndrg2, Micos13, Stab2, Phka2, Acad10,
Il1rap, Rexo1, SLCO1B3, Abcb10, Pcsk4, Cd300lg, Btbd2, Sned1, Atrnl1, Ylpm1, Epm2aip1, Tfr2, Selenow, Tmprss6, Oaf, Smim10l1, Rxra, Srsf5, Krcc1, Pcp4l1, Ctif, Pkn1, Adhfe1, Tecpr1, Tbc1d32,
Gcgr, Rp9, Ecm1, Pex6, Sdf4, Eng, Tex264, Fxyd1, Mief2, Dhdh, Nav2, Pgghg, Mdm4, Nfia, Ranbp3l, Kmt5c, Kcnab2, Ndufs7, Pde4c, Wdpcp, Ivd, Iqsec2, Adra1d, Ido2, Ccpg1,
Sirt3, Pitpnm2, Slc9a1, Tle2, Ppargc1b, Casp6, St6gal2, Tecr
